Gene list: BRD-K88544581_CI 976_PC3_6.0_h_80.0_um
Species: Homo sapiens
Database: Harmonizome dataset LINCS L1000 CMAP Signatures of Differentially Expressed Genes for Small Molecules
Set type: small molecule perturbation
Association: gene-small molecule associations by differential expression of gene following small molecule perturbation
Measurement: gene expression by L1000 assay

Increased expression (23):
- AKR1C1 (aldo-keto reductase family 1 member C1)
- AKR1C2 (aldo-keto reductase family 1 member C2)
- APOD (apolipoprotein D)
- CSTA (cystatin A)
- CXCL10 (C-X-C motif chemokine ligand 10)
- DDIT4 (DNA damage inducible transcript 4)
- HMOX1 (heme oxygenase 1)
- HOXB7 (homeobox B7)
- KLF4 (KLF transcription factor 4)
- NRIP1 (nuclear receptor interacting protein 1)
- SFN (stratifin)
- SLC39A6 (solute carrier family 39 member 6)
- SNX10 (sorting nexin 10)
- SOD2 (superoxide dismutase 2)
- SPINK2 (serine peptidase inhibitor Kazal type 2)
- SUV39H1 (SUV39H1 histone lysine methyltransferase)
- TBC1D9 (TBC1 domain family member 9)
- TMEM176B (transmembrane protein 176B)
- TNFAIP6 (TNF alpha induced protein 6)
- TNFSF10 (TNF superfamily member 10)
- TUBB2A (tubulin beta 2A class IIa)
- VCAM1 (vascular cell adhesion molecule 1)
- VGLL4 (vestigial like family member 4)

Decreased expression (18):
1060P11.3 ADD3 C7 CD24 CHI3L1 CLC COL14A1 CXCL12 DEFB1 DKK3 HAT1 ID1 ID4 KLHL9 KRT7 LBH MDFIC SORL1
